CPC005 HT29 24H-mitoxantrone dihydrochloride-10.0
Homo sapiens, Enrichr library LINCS L1000 Chem Pert

Set type: genes differentially expressed after treatment with a drug or compound
Resource: https://clue.io/

Up-regulated or higher (153):
ZP2, CAST, HSPG2, CPD, TPI1, LAMA1, ZNRF4, PTPN13, COX7C, ZNF329, MFNG, ALPK1, NRCAM, NOS2, IL12A, KCND3, DTNA, NR4A1, KDM4A, RIPOR1, LARP1, ZNF79, ARHGAP19, IL16, PPIA,
ANK2, MIER2, ITIH4, PIGC, FGFR4, NPHS1, NPTN, ZSCAN12, GYG2, IQCH, ITGB3, CLOCK, POU3F2, KCNJ5, CD24, OGT, TADA3, ITCH, IDH3B, DDX28, ZBTB24, ZRSR2, PIK3C3, KCNJ3, ARHGAP22,
PPID, LAMB4, MEAK7, PRKCI, CAND1, RAF1, NOX1, NR0B1, CTSS, ACAA2, KLHL26, PLXNB2, RANBP9, TANK, ZNF787, TAX1BP1, LHCGR, CILP, KCNMA1, ITGB5, BTD, FBXO24, NPAS2, SASH3, ESR1,
ADARB1, ADCK2, CEP76, ASB4, RTN3, P2RY2, SULT1E1, KAZALD1, ZNHIT3, ITGA2B, HIC2, RBM42, SYTL2, NR4A2, C11orf71, ICAM2, ABCB9, ZFAND5, PRCP, PAX4, ZNF783, PRPF18, TMPRSS3, PRAMEF11, ZNHIT6,
NCKAP1, PATJ, PRAMEF12, HAVCR1, WFDC8, DNAJB2, COPZ1, DTX2, HTR3A, ITGB4, KAT8, ZNHIT2, DECR2, NTRK2, ADRA1A, ATP6V0A1, ZNF132, RPAIN, NOX4, NR0B2, KIAA0319L, PLCE1, SOS2, ICA1, ATP8B2,
SYNRG, CSF2RA, DCAF11, ANGPT2, PTPRJ, NPRL3, RAB14, WSB1, PPFIBP2, PTMA, PRDM2, PRR16, ZZZ3, ATP2B2, ZYX, CAPZA2, GRM1, COCH, TG, ECPAS, CCDC59, TBC1D1, DIMT1, IDH3G, CTSZ,
P4HA2, TBX10, PGGT1B

Down-regulated or lower (148):
- AADAC (arylacetamide deacetylase)
- ABCA5 (ATP binding cassette subfamily A member 5)
- ABCA6 (ATP binding cassette subfamily A member 6)
- ABHD5 (abhydrolase domain containing 5, lysophosphatidic acid acyltransferase)
- ACAT1 (acetyl-CoA acetyltransferase 1)
- ACTA2 (actin alpha 2, smooth muscle)
- ADAMTS2 (ADAM metallopeptidase with thrombospondin type 1 motif 2)
- AKR1C1 (aldo-keto reductase family 1 member C1)
- AKT3 (AKT serine/threonine kinase 3)
- ALX3 (ALX homeobox 3)
- AMBN (ameloblastin)
- AMDHD2 (amidohydrolase domain containing 2)
- ANKRD55 (ankyrin repeat domain 55)
- AOX1 (aldehyde oxidase 1)
- AP3S2 (adaptor related protein complex 3 subunit sigma 2)
- APEH (acylaminoacyl-peptide hydrolase)
- ARHGAP25 (Rho GTPase activating protein 25)
- ARHGAP32 (Rho GTPase activating protein 32)
- ARID5B (AT-rich interaction domain 5B)
- ARPP19 (cAMP regulated phosphoprotein 19)
- ARRB2 (arrestin beta 2)
- ASGR2 (asialoglycoprotein receptor 2)
- ASIC2 (acid sensing ion channel subunit 2)
- ASMT (acetylserotonin O-methyltransferase)
- ASPHD1 (aspartate beta-hydroxylase domain containing 1)
- ATP6V1D (ATPase H+ transporting V1 subunit D)
- ATXN7L1 (ataxin 7 like 1)
- BABAM2 (BRISC and BRCA1 A complex member 2)
- BAD (BCL2 associated agonist of cell death)
- BCL7A (BAF chromatin remodeling complex subunit BCL7A)
- BCR (BCR activator of RhoGEF and GTPase)
- BEX4 (brain expressed X-linked 4)
- BLMH (bleomycin hydrolase)
- BRCA2 (BRCA2 DNA repair associated)
- BTG3 (BTG anti-proliferation factor 3)
- C2 (complement C2)
- CACNA1I (calcium voltage-gated channel subunit alpha1 I)
- CAPZB (capping actin protein of muscle Z-line subunit beta)
- CASKIN2 (CASK interacting protein 2)
- CASP10 (caspase 10)
- CASP3 (caspase 3)
- CASP6 (caspase 6)
- CCL18 (C-C motif chemokine ligand 18)
- CCL5 (C-C motif chemokine ligand 5)
- CCNL1 (cyclin L1)
- CCT8 (chaperonin containing TCP1 subunit 8)
- CD163 (CD163 molecule)
- CD33 (CD33 molecule)
- CD6 (CD6 molecule)
- CDK14 (cyclin dependent kinase 14)
- CENPC (centromere protein C)
- CEP57 (centrosomal protein 57)
- CEP83 (centrosomal protein 83)
- CHI3L1 (chitinase 3 like 1)
- CHKB (choline kinase beta)
- CHM (CHM Rab escort protein)
- CHRNA5 (cholinergic receptor nicotinic alpha 5 subunit)
- CISD1 (CDGSH iron sulfur domain 1)
- CLASRP (CLK4 associating serine/arginine rich protein)
- CLXN (calaxin)
- CNOT4 (CCR4-NOT transcription complex subunit 4)
- CNTLN (centlein)
- COMMD4 (COMM domain containing 4)
- COPB2 (coat protein complex I subunit beta 2)
- COPS7A (COP9 signalosome subunit 7A)
- COX15 (cytochrome c oxidase assembly factor COX15)
- CPNE1 (copine 1)
- CPSF1 (cleavage and polyadenylation specific factor 1)
- CRK (CRK proto-oncogene, adaptor protein)
- CROCC (ciliary rootlet coiled-coil, rootletin)
- CSNK2A1 (casein kinase 2 alpha 1)
- CTNND1 (catenin delta 1)
- CTSD (cathepsin D)
- CYBB (cytochrome b-245 beta chain)
- CYP4A11 (cytochrome P450 family 4 subfamily A member 11)
- DAXX (death domain associated protein)
- DHRS2 (dehydrogenase/reductase 2)
- DIAPH1 (diaphanous related formin 1)
- EED (embryonic ectoderm development)
- EGR1 (early growth response 1)
- EHMT1 (euchromatic histone lysine methyltransferase 1)
- EIF4E2 (eukaryotic translation initiation factor 4E family member 2)
- EML3 (EMAP like 3)
- ESRRA (estrogen related receptor alpha)
- ETV1 (ETS variant transcription factor 1)
- EWSR1 (EWS RNA binding protein 1)
- EXOSC5 (exosome component 5)
- FBXW2 (F-box and WD repeat domain containing 2)
- FEV (FEV transcription factor, ETS family member)
- FKBP8 (FKBP prolyl isomerase 8)
- FPGT (fucose-1-phosphate guanylyltransferase)
- FSTL3 (follistatin like 3)
- GAPDH (glyceraldehyde-3-phosphate dehydrogenase)
- GGCX (gamma-glutamyl carboxylase)
- GIP (gastric inhibitory polypeptide)
- GNPTAB (N-acetylglucosamine-1-phosphate transferase subunits alpha and beta)
- GOLGA7 (golgin A7)
- GRB10 (growth factor receptor bound protein 10)
- GYS1 (glycogen synthase 1)
- H3C12 (H3 clustered histone 12)
- HEG1 (heart development protein with EGF like domains 1)
- HIKESHI (heat shock protein nuclear import factor hikeshi)
- HLF (HLF transcription factor, PAR bZIP family member)
- HLTF (helicase like transcription factor)
- HOXB6 (homeobox B6)
- IARS2 (isoleucyl-tRNA synthetase 2, mitochondrial)
- ICAM1 (intercellular adhesion molecule 1)
- ICAM3 (intercellular adhesion molecule 3)
- IGF2R (insulin like growth factor 2 receptor)
- INPP1 (inositol polyphosphate-1-phosphatase)
- IQGAP1 (IQ motif containing GTPase activating protein 1)
- KAT6A (lysine acetyltransferase 6A)
- KHDC4 (KH domain containing 4, pre-mRNA splicing factor)
- KIF14 (kinesin family member 14)
- LIPA (lipase A, lysosomal acid type)
- LSM5 (LSM5 homolog, U6 small nuclear RNA and mRNA degradation associated)
- METRN (meteorin, glial cell differentiation regulator)
- MNAT1 (MNAT1 component of CDK activating kinase)
- MPC1 (mitochondrial pyruvate carrier 1)
- MSH6 (mutS homolog 6)
- NIPSNAP1 (nipsnap homolog 1)
- NNT (nicotinamide nucleotide transhydrogenase)
- NPC1 (NPC intracellular cholesterol transporter 1)
- NPEPL1 (aminopeptidase like 1)
- NPRL2 (NPR2 like, GATOR1 complex subunit)
- NR1I2 (nuclear receptor subfamily 1 group I member 2)
- NUSAP1 (nucleolar and spindle associated protein 1)
- PAK6 (p21 (RAC1) activated kinase 6)
- PSMD2 (proteasome 26S subunit ubiquitin receptor, non-ATPase 2)
- PTK2B (protein tyrosine kinase 2 beta)
- RAB3GAP1 (RAB3 GTPase activating protein catalytic subunit 1)
- RALA (RAS like proto-oncogene A)
- RBM6 (RNA binding motif protein 6)
- RECK (reversion inducing cysteine rich protein with kazal motifs)
- RPL39L (ribosomal protein L39 like)
- RTN2 (reticulon 2)
- SATB1 (SATB homeobox 1)
- SKIC2 (SKI2 subunit of superkiller complex)
- SLC25A14 (solute carrier family 25 member 14)
- SOX11 (SRY-box transcription factor 11)
- STAT5B (signal transducer and activator of transcription 5B)
- TBP (TATA-box binding protein)
- TCERG1 (transcription elongation regulator 1)
- TMCO1 (transmembrane and coiled-coil domains 1)
- TSPAN3 (tetraspanin 3)
- TSR3 (TSR3 ribosome maturation factor)
- YBX3 (Y-box binding protein 3)
- ZNF586 (zinc finger protein 586)
